# AD-54-IH37_10uM

Organism: Homo sapiens
Source: Harmonizome dataset NIBR DRUG-seq U2OS MoA Box Gene Expression Profiles
Set type: drug perturbation
Association: gene-drug perturbation associations by differential expression of gene following drug perturbation
Measurement: gene expression by RNA-seq

Dose=10uM, Entacapone, COMT Inhibitors targeting COMT (Novartis, 5281081)

Increased expression (12):
RPLP2, MYL6, ZNF384, RPS19, RPS3, RPLP0, FAU, MYL2, PSMB3, LGALS1, RPL18A, FKBP1A

Link: https://pubchem.ncbi.nlm.nih.gov/compound/5281081
